Set: Mouse retinal pigment epithelium / choroid 7 weeks vs 64 weeks GSE38671 aging:213
Species: Mus musculus
Database: Enrichr library Aging Perturbations from GEO
Study: GSE38671
Set type: genes differentially expressed between older and younger samples
Resource: http://www.ncbi.nlm.nih.gov/geo/

Up-regulated or higher (284):
C3, Plxdc2, Anp32a, Lyz1, Fcer1g, Rpl22, Rpl11, Abi3bp, Rpl23, Zfp207, Crygs, 9530091C08Rik, Myo5a, Cd68, Gstp1, Rpl21, Bcl2a1a, Srrm2, Gm6402, Rbm3, Rps7, Clk4, Mmp3, Rab8b, Lyz2,
G530012D18Rik, H3f5, Snx5, Pabpn1, Tbc1d8, Cnih4, Creg1, Ca6, Ly6a, Sat1, H2-L, Cd9, Rpl31, Gbp11, Ndrg3, Adh1, Ccnd2, Lbp, Myl12b, Snord104, Ifi27, Ptprc, Rpl4, Vcam1, Rpl7a,
Eif2s3y, Uba52, Ppig, Cped1, Lgals1, Gm5523, Gsta3, H2-Q7, Mmp12, Rps28, Rps11, Tma7, Il6st, Gbp4, Lcp1, Amy1, H2-Aa, Hexb, Col14a1, Srsf5, Lilrb4b, Ctsd, Syt4, Hsp90ab1, Gm6981,
Rps25, Pdc, Cdo1, Rps15, Mir692-1, Cd53, Mlana, Igfbp5, Atrx, S100a11, Cd84, Tstd2, Fn1, Ptgr1, Samd9l, Ddx3y, Ly86, AY036118, Tmsb4x, Rpl12, Hspe1, Clec4d, Tgtp1, Serping1, Mpeg1,
Sh3bgrl3, App, Ube2i, Serpina3n, Apod, Rps24, Krtcap2, Rps12, C1qc, Cryba1, Ahnak2, Gdap10, Nexn, Dct, Rpl28, Rpl10a, Gm10481, Npm1, Sub1, Fth1, Soat1, Rock2, Ddx5, Lilrb4a, Srgn,
Crybb2, Cp, Slc6a6, Mat2a, Mbnl2, Rpl39, Ctsl, Igfbp7, 2310067E19Rik, Fyb1, Cd52, 2610005L07Rik, Zfand5, Lum, Rpl10, Ctss, Bgn, Phc3, Ifit3, Gsto1, Serpine3, Nabp2, C1s1, Zfc3h1, Gm12070,
Pdgfra, Mir703, Morf4l1, Selenop, Pcbd2, Naca, Dapl1, Ppia, Spp1, Rpl38, Gstm1, Pdcd5, Dynlrb1, Myh4, Cd63, Rap1a, Dhrs1, Fmn1, Myoc, Rarres2, Lamp1, Kif1c, Lsp1, Itm2b, Atp6v0d2,
Zfas1, Mbnl1, Mgp, Cyb5a, Ogt, Srsf2, Iqgap1, Nckap1l, S100a6, Marcks, Txn1, Rps20, Rpl36al, Rpl36a, Ube2d3, Hsp90b1, Colec12, Ftl1, Anxa5, Cd47, Mgll, Gpnmb, Rpl27a, Rps8, Rpl23a, Cybb,
Rps4x, Atp6-ps, Irgm2, Itm2a, Sparcl1, Arhgdib, Anpep, Pmel, Dcn, Ctsh, Tpt1, Ang, Bcl2a1d, Itgbl1, Serp1, Vezf1, Anxa1, Eif3a, Ly6e, Gngt1, Rpl24, Rps6, Cfap68, Mgst1, Rps29,
Rps27a, Fxyd5, Slc4a4, C3ar1, Rps17, Mt2, Enpp1, H2-K1, mt-Co2, Rpl29, Gapdh, Reep6, Rpl17, Prelp, Cyp2f2, Mfge8, Hnrnph3, Laptm5, Cpe, Gm8580, Penk, Gngt2, Rps16-ps2, Fabp5, Psmb9,
Rpl35a, Clk1, Snord14d, Nrp, Lgsn, Efemp1, Rpl18a, Ccl11, Slamf7, Cox7c-ps1, Mir29c, Rgs5, Chi3l1, Ifitm3, Malat1, Ndfip1, Emcn, Rps3a1, Txndc17, Rps21, Nupr1, Plek, Apoe, Rpl37, Ms4a7,
Gm5643, Cfdp1, Tyrp1, Cd24a, Tyrobp, B2m, Serpine2, Vim

Down-regulated or lower (316):
Aamdc Abhd2 Acaa2 Aco1 Acsl1 Acta2 Actg1 Aga Agpat3 Ak2 Akr1e1 Alad Anapc13 Ap2s1 Ap3b1 Aph1a Arfgef2 Arhgef3 Arl6ip1 Arl6ip4 Arpp19 Atp1a1 Atp1b1 Atp5f1b Atp5f1d
Atp5f1e Atp5mj Atp6v1e1 Atp6v1g1 BC004004 Bccip Bdh2 Bloc1s1 Bmp6 Bnip3l Bsg Calm3 Camsap2 Cartpt Casq1 Cat Ccdc181 Cct5 Cdr2 Cdv3 Cers4 Cfap36 Chad Chd3 Chmp4b
Churc1 Ckb Cldn1 Cldn12 Clic6 Clta Cltb Col8a1 Cops5 Cops9 Cox17 Cox4i1 Cox5a Cox6c Cox8b Cpxm2 Crebrf Crim1 Cryga Crygb Crygc Crygd Cryge Cse1l Csf1r
Cspg5 Gip Ctnnal1 Cyc1 D8Ertd738e Dcbld2 Ddah1 Ddrgk1 Ddt Ddx1 Decr1 Dpcd Dpt Drap1 Dynlt3 Ech1 Ednrb Eif2b5 Eif2s3x Elovl4 Elovl7 Eno1 Eno1b Enpp2 Enpp5
Epas1 Ermn Etfb Ezr Fabp7 Fam177a2 Fap Gap43 Gdf11 Gfap Gja1 Gm10644 Gm13238 Gm5468 Gmfb Gnao1 Gnat1 Gpc3 Gpm6a Gpx4 Grcc10 Grsf1 Gsta4 Gstt2 Gtf2a1
Guca1a H4c1 H4c17 H4c2 H4c4 Hadha Hba-a1 Hbb-b1 Hbb-bt Hdac2 Higd2a Hmgcs2 Hmgn2 Hycc2 Inpp5k Iscu Itgav Itgb8 Itpr1 Kif5a Krt18 Krt23 Krt8 Ldhb Lman1
Lrat Lrp2 Lrpap1 Mapk6 Mapre1 Mb Mest Mfrp Mif Mir204 Mmut Mt1 Mtch1 Mtln Mtmr10 Mylpf Ndufa1 Ndufa12 Ndufa2 Ndufb4 Ndufb7 Ndufc2 Ndufs6 Nedd8 Nenf
Nherf1 Nqo1 Nr1d1 Nrep Nt5dc2 Oaz1-ps Oca2 Ociad2 Ost4 Otx2 Pafah1b2 Pals1 Park7 Pdcd6 Pdcl3 Pde6b Pdpn Peg3 Pgam2 Pgk1 Phpt1 Pitpna Pitpnb Pja2 Pla2g5
Plbd1 Plce1 Plp1 Pltp Pole4 Polr2g Polr2l Pon1 Ppp1ca Ppp1cb Ppp6c Prpf38a Prps2 Psmb4 Psmb5 Psmc1 Psmc5 Psmd2 Psmd7 Ptn Rab37 Rad21 Rap1b Rbp1 Rdh10
Rdh5 Rgs9 Rlbp1 Rny3 Rom1 Rpl8 Rplp0 Rpn1 Rps14 Rrh Rs5-8s1 Sccpdh Selenow Sema3c Sfrp2 Sgk1 Sgk3 Slc16a1 Slc16a9 Slc1a1 Slc22a8 Slc24a1 Slc26a7 Slc2a12 Slc4a5
Slc6a13 Slc6a9 Slc7a5 Smdt1 Smpd1 Snord49b Snrpd2 Snw1 Sod1 Sostdc1 Sox9 Sparc Srp54c Srp9 St6galnac2 Stard7 Stim2 Stk11 Stmp1 Stra6 Stub1 Stx4a Stxbp2 STXBP3A Sucla2
Sulf1 Supt4b Sv2b Syt1 Me1 Tent4b Thbs1 Tmem229b Tmem72 Tmem98 Tmx1 Tmx4 Tnni2 Tnnt3 Tpm1 Tra2b Trhde Tshr Tspan3 Tubb4b Tuft1 Ubl3 Ubl5 Ufc1 Unc13c
Usp32 Vamp8 Vasn Vcp Vdac1 Vit Vldlr Vps25 Vps26b Wfdc6a Xist Yeats4 Yipf5 Zdhhc2 Zfp691 Zmat2
